Organism: Homo sapiens
Source: Harmonizome dataset Tahoe Therapeutics Tahoe 100M Perturbation Atlas
Set type: drug perturbation
Association: gene-drug perturbation associations by differential expression of gene following drug perturbation
Measurement: gene expression by RNA-seq

Increased expression (100):
MACC1, ATP1B1, ZKSCAN1, GNPDA1, NEDD9, PLIN2, ABHD2, RNF149, MLEC, SEC31A, UBE2H, ERRFI1, PTPN12, TMC5, MXI1, FTH1, EREG, KPNB1, UGCG, OCLN, P4HA1, NT5C3A, TPM4, BIRC3, CTNNB1,
CDHR2, SFXN1, B2M, PTEN, WEE1, PATJ, TMED7, AREG, PGK1, UBE2R2, CLTC, KLF5, ZNF395, ZNF146, LURAP1L, KIF16B, BRCA1, NPSR1, RBPJ, CMPK1, EFHD2, SLC31A1, GOLGA2, KDM4C, ALG11,
CDKN1B, CNOT11, UBXN7, BCLAF1, G3BP2, GOSR1, B3GNT5, SYNE2, PALS1, SRP9, ARHGAP42, PICALM, DIABLO, ARHGAP32, RAB27A, AP3S1, TGFBR3, CTSD, MYO1E, SPATA6L, SMURF2, SCAF11, GRK3, RLIM, PPARA,
KMT2E, CCNI, MAP3K20, ZNF292, SEC24A, CXCL8, LARP7, KLHL24, SH3GLB1, FASTKD1, ARHGEF38, RIPK2, PPIP5K2, SORBS2, MIGA1, PIK3CB, PDLIM5, POLR2B, HMGN1, ERBIN, KDM3B, WASF2, HERC4, RAB8A, RNMT

Decreased expression (100):
UBC, HSPA5, BTBD9, MX1, RNF213, TPT1, RUNX1, PARP14, P4HB, MX2, HSP90B1, GAPDH, STAT1, RIGI, RNF43, EPSTI1, NCKAP5, C6orf132, IFI6, SNTB1, DSCAM, RPL23, PLSCR1, EZR, RRBP1,
DNAJC15, PKM, INTS6, SQSTM1, PARP4, PDIA3, MLPH, LPP, RABGAP1L, ARHGAP26, MGAT5, SP100, PHF3, GCLC, EFNB2, AHNAK, NF1, PACSIN2, PRRC2C, ACTN4, ATP11A, UBR2, ELOF1, RPL35A, ADAR,
RPL7L1, RPS27A, XAF1, SPATA13, OAS3, APP, MBD5, RBM39, ZBTB20, MAN1A1, WSB1, ALCAM, TM9SF2, PABPC1, IRS2, ATXN1, ARL15, PDIA4, PRKCA, JUN, NIBAN2, HSP90AA1, CYP3A5, RPS6, ST14,
DDX5, EEF2, SHB, DSPP, IFI27, EPCAM, SLC12A2, HDAC4, STK24, UBAC2, IFIT3, CHST15, TTC3, LRBA, TMSB10, ZNRF3, ANKHD1, RAB7A, EIF2AK2, GFPT1, RPS3, EIF1, CALU, DDX60, NRIP1

Set: Vandetanib_COLO 205
Vandetanib perturbation in COLO 205 cell line (Tahoe Therapeutics)
